Thalamus Cbln1-Trap Nida030 Line GSE136699 1
Mus musculus, Enrichr library RNAseq Automatic GEO Signatures Mouse

Study: GSE136699
Set type: genes differentially expressed between conditions of a GEO RNA-seq study

Up-regulated or higher (250):
Aard, Abhd8, Acot13, Ak5, Ap2m1, Arf1, Arhgap35, Arhgap44, Arpc4, Atf4, Atp5f1d, Atp5f1e, Atp5if1, Atp5me, Atp5mf, Atp5mj, Atp5pb, Atp5pd, Atp5po, Atp6v0c, Atp6v1g2, Axin2, B4galt5, Bahcc1, Bex2,
Bex3, Bmerb1, Bmyc, Bnip3, Calm1, Calm2, Camta2, Capza2, Cbln1, Cbln2, Cbln4, Ccdc85a, Ccdc92, Cd44, Cd59a, Cdh13, Cdh8, Cdk5r2, Cdkn2d, Cdr2, Cep170b, Cfap36, Cfl1, Clint1, Cmip,
Cnih3, Cops7a, Coro2a, Cox14, Cox5a, Cox5b, Cox6a1, Cox6b1, Cox7a2, Cox7c, Coxfa4, Cplx2, Crtac1, Ctnnd2, Ctxn3, Cuta, Dclk1, Ddah1, Dlgap1, Dnajc15, Dnajc30, Dpp6, Dynll1, Dynlt3, Edf1,
Ehd3, Eif1, Elob, Eloc, Enc1, Enox2, Hlf, Etl4, Etv1, Fbxl16, Fkbp1b, Foxp1, Foxp2, Frmpd4, Fundc2, Fxyd7, Fyn, Fzd5, Gabarapl2, Galnt16, Get3, Gm10053, Gnal, Gnb1, Gng2,
Gng3, Grcc10, Grid1, Gsk3a, Hint1, Hivep1, Hs3st4, Hspe1, Ift57, Igsf21, Kif26b, Klc2, Klhdc8a, Klhl29, Lancl2, Lhfpl2, Lhfpl3, Lhx2, Lmo1, Lynx1, Lypd6, Lypd6b, Magi3, Marcksl1, Mb21d2,
Med14, Megf11, Mims2, Mlf2, Mllt11, Mmd, Myl12b, Nap1l5, Ndufa1, Ndufa11, Ndufa13, Ndufa6, Ndufa7, Ndufs5, Ndufv3, Nefl, Net1, Nkd1, Nxph1, Olfm2, Oxr1, Pcbd1, Pde4a, Pde5a, Pdp1,
Pdyn, Pdzd8, Pianp, Pitpna, Pak1, Pkp4, Plcxd2, Pomp, Ppia, Ppp1r2, Ppp2r2b, Ppp3cb, Ppp4r4, Prelid1, Prkaca, Prkce, Prr12, Prrt2, Ptms, Rab11b, Rab12, Rab3a, Rab4b, Rab6b, Rab7,
Ralyl, Rap1gds1, Rasgrf1, Rbfox3, Rcn2, Rgs2, Rheb, Rhob, Rnf187, Romo1, Rpl41, Rprm, Rtl8a, Rtl8b, Rtn1, Sema5a, Septin5, Serpine2, Sgtb, Sh3bgrl3, Sh3bp1, Sirpa, Skp1, Slc25a46, Slc36a4,
Slc5a5, Smpd3, Sms, Snap25, Snrpd2, Snx3, Sod1, Stk32b, Stmn1, Stmn2, Stmn3, Stx1a, Stxbp6, Sulf1, Sumo1, Syndig1l, Tagln3, Tbc1d9, Tbca, Tcf25, Thy1, Timm8b, Tmem132d, Tmem222, Tmem65,
Tpgs2, Tprg1l, Trappc1, Trim32, Trp53i11, Tsc22d1, Tspan7, Tuba1a, Tubb5, Txn1, Ubl5, Ulk1, Uqcr10, Uqcr11, Uqcrh, Vamp2, Wnt4, Wnt9b, Wscd1, Yeats2, Ypel3, Ypel5, Zfp423, Zwint, Zyx

Down-regulated or lower (250):
2310022B05Rik, 2610005L07Rik, 5031439G07Rik, 6820431F20Rik, Abcc5, AC152063.15, Acsbg1, Ahcyl2, Aldh1a1, Aldoc, Amy1, Ankib1, Ankrd10, Ankrd16, Anln, Apod, Apoe, Appl2, Aqp4, Arhgef10, Arhgef26, Aspa, Asrgl1, Atf7, Atp1b2,
Bcas1, Ca2, Camk1d, Carhsp1, Cd2ap, Cd46, Cers2, Chek2, Chka, Cldn11, Clic4, Clk1, Cmtm5, Cplane1, Creb5, Cryab, Csmd3, Cspp1, Csrp1, Cst3, Ctxnd1, Ddx17, Dlk1, Dmd, Dnaaf9,
Dnah7b, Dock5, Dpy19l1, Dst, Dusp11, Dzip1, Efhd1, Efnb3, Eml5, Epas1, Erbb4, Ermn, Etnppl, Fa2h, Fabp7, Fam107a, Fat1, Fat3, Fgf1, Fgfr2, Flnb, Fnbp1, Fth1, Fus, Gab1,
Gad2, Gatm, Gjc3, Gltp, Glul, Gm14391, Gm29216, Gm42669, Gna12, Gna13, Golga4, Golgb1, Gpm6b, Gprc5b, Gstm1, Hbb-bs, Hepacam, Hipk2, Id2, Il33, Ints6l, Irag1, Itgb8, Itsn1, Jam2,
Jpt2, Kcnip3, Kcnj10, Kif1c, Kmt2d, Leng8, Limch1, Litaf, Lmo3, Lrch3, Lrp1b, Macf1, Mal, Map2, Mdm4, Mdn1, Mfn1, Mmachc, Mmd2, Mobp, Mog, mt-Atp6, mt-Co1, mt-Co2, mt-Co3,
mt-Cytb, mt-Nd1, mt-Nd4, mt-Nd5, Mag, Mtrnr2l7, Mtss2, Myo6, Ndrg1, Nebl, Necab1, Nfib, Nfix, Nherf1, Nktr, Nopchap1, Cnp, Nrn1, Nrp2, Nrsn1, Ntrk3, Ntsr2, Nwd1, Ogt, Olig1,
Olig2, Opalin, Padi2, Patj, Pbx1, Pcf11, Pclo, Pcp4l1, Pdlim5, Pex5l, Phactr1, Phldb1, Pias4, Pign, Pik3c2b, Plaat3, Plcl1, Plekhb1, Plekhh1, Pllp, Plp1, Ppp1r3c, Ppp2r5a, Prex1, Mbp,
Prr18, Psat1, Psd2, Ptgds, Pmp22, Qki, Rab31, Rab37, Reep3, Rgs5, Rhog, Rnf152, Rreb1, Rsrp1, Ryr3, S100a16, S100b, S1pr1, Saa3, Samd4, Scd1, Scd2, Sdc4, Selenop, Sema6d,
Septin4, Slc38a6, Slc4a4, Slc6a1, Slc6a11, Slc7a11, Snhg11, Sorbs3, Sox1, Sox10, Sox5, Sox6, Sox8, Spaca6, Sparc, Sparcl1, Sphkap, Spop, Sptan1, Sptbn1, Stk38, Stxbp3, Syn2, Tead1, Tia1,
Tmbim1, Tmem229a, Tmem278, Tmem72, Tns3, Trank1, Trf, Trp53bp1, Trp53bp2, Tshz2, Tspan2, Tulp1, Tulp4, Ubn2, Ugt8a, Wnk1, Wsb1, Zcchc24, Zcchc7, Zeb2, Zfp229, Zfp280d, Zfp36l1, Zfp488, Zfp536
